Gene set: OLR1 OE human GSE13139 sample 461
Species: Homo sapiens
Database: Enrichr library Gene Perturbations from GEO
Study: GSE13139
Set type: genes differentially expressed after knockdown, knockout, mutation or overexpression of the named gene
Resource: http://www.ncbi.nlm.nih.gov/geo/

Up-regulated or higher (337):
AARS1, ACAT2, ACLY, ACTB, ACTG1, ACTN1, ACTN4, ADAR, ADI1, ADIRF, AK3, AKR1B1, ALDOA, ANGPTL4, ANKRD17, ANXA11, ANXA2P2, AP2M1, APOBEC3B, ASCC3, ASH2L, ATF4, ATP5F1A, ATP5F1B, ATP5MG,
ATP5PB, ATP5PD, AXL, B4GALT5, BAX, BEX3, BLOC1S2, BOLA2, BOLA3, BSCL2, C12orf57, C19orf33, CALR, CAPN2, CAPZA1, CBFB, CCDC51, CD9, CD99, CDK2AP1, CDKN2A, CEP170B, CES2, CFL1, CHST14,
CHTF8, CLIC1, CNN3, CORO1C, COX6C, CRELD2, CRIP2, CSRP1, CSTB, CSTF3, CTPS1, CXCL1, CYFIP1, CYSTM1, CYTL1, DAP, DDB2, DDX39A, DDX39B, DHCR24, DHX15, DNAJB11, DPM1, DYNC2I2, DYNLT1,
DYSF, ECI1, ECSCR, EEF1B2, EEF2, EFEMP1, EIF2S2, EIF3CL, EIF3D, EIF3H, EIF4A1, EIF4EBP1, ELOVL1, EMP3, EPHA2, FADS2, FAM193A, FAM50A, FASN, FAU, FBL, FBLIM1, FDFT1, FDPS, FDXR,
FHL2, FIS1, FKBP1A, FLNA, FN3KRP, FOSL1, FSCN1, FTH1, GADD45A, GARS1, GAS5, GCH1, GDF15, GLO1, GNAI2, GOT1, GOT2, GSTO1, H2AJ, HADHB, HAT1, HEBP1, HERPUD1, HGS, HK1,
HNRNPAB, HNRNPK, HPCAL1, HRAS, HSP90B1, HSPA5, HSPG2, HUWE1, HYOU1, IARS2, ICAM1, ICAM2, IDI1, IER3, IFI16, IFIT3, IGFBP3, IGFBP4, IGFBP7, ILF2, ILK, ISG15, ITPR3, JAGN1, KRT18,
KRT7, LAMA5, LASP1, LGALS1, LRRC59, MANF, MAPK6, MARCKSL1, MED15, MGRN1, MICALL1, MICOS10, MICOS13, MIF, MIR1244-3, MMP14, MRPL28, MRPL40, MRPL49, MRPS21, MRPS28, MSMO1, MT1E, MT1H, MT1X,
MT2A, MYBL2, MYH9, MYL12B, NAE1, NAXD, NCAPG2, NCOA4, NDUFA12, NDUFA13, NDUFAB1, NDUFB10, NDUFB4, NDUFB9, NDUFS5, NEDD8, NFKBIA, NIBAN2, NONO, NOP53, NOP56, NOP58, NOTCH2NLA, NPM1, NXN,
ODC1, P4HB, PDLIM1, PFKP, PFN1, PIR, PKMYT1, PLAT, PLCD1, PLD3, PLEK2, PLSCR3, POLD1, POLR2G, POLR2H, POLR2L, PPCS, PPIA, PPIB, PPP1R15A, PRMT1, PRSS23, PSAT1, PSMA4, PSMA6,
PSMB1, PSMB3, PSMB6, PSMD10, PSMD2, PSME2, PTBP1, RAB38, RAB5C, RAC2, RARS1, RBBP7, RBM42, RFLNB, RGS2, RHOC, RPA1, RPL10, RPL10A, RPL12, RPL13, RPL13A, RPL14, RPL18AP3, RPL22,
RPL27, RPL29, RPL3, RPL36A, RPL41, RPL6, RPLP0, RPLP1, RPLP2, RPS18, RPS20, RPS21, RPS23, RPS27L, RPS29, RPS3, RPS7, RPS8, RRM2, S100A10, S100A11, S100A16, SAP18, SAT1, SEC11A,
SEC13, SEC31A, SEC61A1, SEC61G, SELENON, SELENOS, SEM1, SEPTIN2, SERF2, SFN, SH3GL1, SHC1, SIGMAR1, SLC25A3, SLIRP, SMC4, SMTN, SND1, SNHG1, SNHG32, SNHG8, SNRPB2, SNRPD2, SNRPD3, SNRPG,
SRSF2, SSR2, STT3A, SUB1, SUGCT, TAGLN2, THOC3, TIMMDC1, TKT, TMSB10, TNFAIP3, TNFRSF1A, TP53I3, TPT1, TRIAP1, TRIP6, TSPO, TTYH3, TUBA1A, TUBB, TUBB3, TUSC1, TXNL4A, TYMS, UBA1,
UBE4A, UBL5, UFD1, UPP1, UQCR11, UQCRC1, UQCRH, VDAC1, VPS37B, XPOT, YBX1, ZWINT

Down-regulated or lower (263):
ACTR3, ADAM15, ADAM9, AJUBA, ANLN, ANXA1, ANXA3, APEX1, ARL6IP1, ARPC1A, ARPC2, ATP1B3, ATP5F1E, ATP5PF, B2M, BAG3, BASP1, BZW1, C1QBP, CACYBP, CALM2, CAPNS1, CARD16, CCAR1, CCN1,
CCN2, CCNG1, CCT3, CCT4, CD164, CD63, CD82, CDH10, CIAO2A, CKS2, COL8A1, COX8A, COXFA4, CS, CSDE1, CTR9, CYTOR, DAG1, DCAF6, DDOST, DEK, DENND6A, DKK1, DNAJA1, DNAJB1,
DNAJB4, DYNC1I2, DYNLL1, EBNA1BP2, EIF3L, EIF4A2, EIF4G2, EIF5, ELOF1, EOGT, EPB41L3, EPS8, ERH, ERLIN1, ETFA, FAT1, FEN1, FSTL1, FTH1P5, FTL, GBE1, GGH, GNG5, GOLPH3, GSTP1,
GTF3C6, H4C3, HIF1A, HLA-A, HLA-C, HMGA1, HMGB1, HMGB2, HMGN2, HMGN3, HSBP1, HSP90AA1, HSP90AB1, HSPA1A, HSPA1B, HSPA6, HSPA8, HSPD1, HSPE1, HSPH1, IARS1, IFI27, IFITM1, IFITM3, IPO7,
ISCU, ITGA3, ITM2B, KCTD12, KIF5B, KTN1, LAMTOR5, LARP1, LDHA, LDHB, LMNB1, LOC728825, LRRC47, MAN2A1, MAP2K1, MCAM, MGARP, MMADHC, MORF4, MRFAP1, MRPL33, MT-CO1, MT-CO2, MT-ND3, MT-ND4,
MT1HL1, MTCH1, MTHFD1, MYL12A, NARS1, NBPF10, NBPF14, NBPF15, NCKAP1, NDUFA1, NDUFB11, NDUFC2, NDUFS3, NDUFV2, NEK7, NOC3L, NPTN, NSA2, NUCLEOLIN, OAZ1, PABPC3, PCBP1, PCNA, PDCD10, PDGFC,
PEA15, PLK2, PNRC2, PPA1, PPP1CC, PPP2CB, PRDX1, PSAP, PSMD14, PSME1, PTGES3, PTP4A1, PTP4A2, PTTG1, QSOX1, RAB8A, RAD21, RAN, RAP1A, RCN2, REEP3, RFK, RNPS1, RPL11, RPL13AP6,
RPL15, RPL19, RPL21, RPL22L1, RPL23, RPL24, RPL26, RPL30, RPL32, RPL35, RPL36, RPL36AL, RPL39, RPL5, RPL8, RPLP0P6, RPS14P3, RPS17, RPS2, RPS26, RPS27, RPS4X, RPS6, RRM2B, RTN4,
SACK1D, SDCBP, SEC24B, SEPTIN10, SERINC1, SERPINH1, SERTAD1, SETP4, SF3B5, SH3BGRL, SH3BGRL3, SLBP, SLC25A46, SLC38A2, SNAPIN, SNHG6, SNRNP25, SNRPB, SNRPF, SNX6, SOD1, SPOCK1, SRP68, SRSF9, SSB,
SSRP1, SUCLA2, SUMO2, SYPL1, TAP1, TCEAL4, TCEAL9, TCP1, TIMP1, TM9SF2, TM9SF3, TMA7, TMEM123, TMEM14C, TMX1, TNFRSF10D, TNFRSF12A, TOP1, TOP2A, TOP2B, TPX2, TRMT5, TUBB6, TXNRD1, UBA2,
UBB, UBE2C, UBE2E1, UBP1, UFC1, UHRF2, UQCRB, VKORC1, VOPP1, XRCC6, YWHAG, YWHAQ, YWHAZ
